Gene list: CPC006 SKLU1 6H-cot-10b-44.4
Species: Homo sapiens
Database: Enrichr library LINCS L1000 Chem Pert
Set type: genes differentially expressed after treatment with a drug or compound
Resource: https://clue.io/

Up-regulated or higher (119):
- ADCK2 (aarF domain containing kinase 2)
- ADCYAP1 (adenylate cyclase activating polypeptide 1)
- AFF1 (ALF transcription elongation factor 1)
- AGO2 (argonaute RISC catalytic component 2)
- AKR1C3 (aldo-keto reductase family 1 member C3)
- AMZ2 (archaelysin family metallopeptidase 2)
- APMAP (adipocyte plasma membrane associated protein)
- ARHGAP28 (Rho GTPase activating protein 28)
- ARID5B (AT-rich interaction domain 5B)
- ARL8B (ARF like GTPase 8B)
- ARMC1 (armadillo repeat containing 1)
- ATP2C1 (ATPase secretory pathway Ca2+ transporting 1)
- ATP5F1D (ATP synthase F1 subunit delta)
- ATRX (ATRX chromatin remodeler)
- ATXN10 (ataxin 10)
- AURKA (aurora kinase A)
- BCKDK (branched chain keto acid dehydrogenase kinase)
- BCL10 (BCL10 immune signaling adaptor)
- BCL6 (BCL6 transcription repressor)
- BPHL (biphenyl hydrolase like)
- BTF3P11 (basic transcription factor 3 pseudogene 11)
- C5 (complement C5)
- C6orf62 (chromosome 6 open reading frame 62)
- CA4 (carbonic anhydrase 4)
- CARMIL1 (capping protein regulator and myosin 1 linker 1)
- CASP1 (caspase 1)
- CCDC15 (coiled-coil domain containing 15)
- CD244 (CD244 molecule)
- CERS4 (ceramide synthase 4)
- CFH (complement factor H)
- CLCNKB (chloride voltage-gated channel Kb)
- CLDN7 (claudin 7)
- CLIP1 (CAP-Gly domain containing linker protein 1)
- CYTH1 (cytohesin 1)
- DCAF11 (DDB1 and CUL4 associated factor 11)
- DKK3 (dickkopf Wnt signaling pathway inhibitor 3)
- DLEC1 (DLEC1 cilia and flagella associated protein)
- DSP (desmoplakin)
- DTNA (dystrobrevin alpha)
- DTNB (dystrobrevin beta)
- EGF (epidermal growth factor)
- ELK4 (ETS transcription factor ELK4)
- EMC7 (ER membrane protein complex subunit 7)
- ESR1 (estrogen receptor 1)
- FAM149B1 (family with sequence similarity 149 member B1)
- FAM234B (family with sequence similarity 234 member B)
- FGF14 (fibroblast growth factor 14)
- FPGS (folylpolyglutamate synthase)
- GNA15 (G protein subunit alpha 15)
- GOLGA1 (golgin A1)
- HAVCR1 (hepatitis A virus cellular receptor 1)
- HDAC6 (histone deacetylase 6)
- HERC6 (HECT and RLD domain containing E3 ubiquitin protein ligase family member 6)
- HERPUD1 (homocysteine inducible ER protein with ubiquitin like domain 1)
- IFT122 (intraflagellar transport 122)
- IGSF9B (immunoglobulin superfamily member 9B)
- IL13RA1 (interleukin 13 receptor subunit alpha 1)
- IL16 (interleukin 16)
- IPO7 (importin 7)
- IRF5 (interferon regulatory factor 5)
- ITGA2B (integrin subunit alpha 2b)
- KCNK5 (potassium two pore domain channel subfamily K member 5)
- KLK13 (kallikrein related peptidase 13)
- KLK8 (kallikrein related peptidase 8)
- LAMA1 (laminin subunit alpha 1)
- LCN2 (lipocalin 2)
- LILRA2 (leukocyte immunoglobulin like receptor A2)
- LOC100507009
- MAGI1 (membrane associated guanylate kinase, WW and PDZ domain containing 1)
- MARS1 (methionyl-tRNA synthetase 1)
- MIS18A (MIS18 kinetochore protein A)
- MLEC (malectin)
- MNAT1 (MNAT1 component of CDK activating kinase)
- MX2 (MX dynamin like GTPase 2)
- NFATC3 (nuclear factor of activated T cells 3)
- NOL7 (nucleolar protein 7)
- NPAS2 (neuronal PAS domain protein 2)
- NPR2 (natriuretic peptide receptor 2)
- NPTN (neuroplastin)
- NR0B1 (nuclear receptor subfamily 0 group B member 1)
- NR0B2 (nuclear receptor subfamily 0 group B member 2)
- NRP1 (neuropilin 1)
- NUDT21 (nudix hydrolase 21)
- PAX4 (paired box 4)
- PCDHGA11 (protocadherin gamma subfamily A, 11)
- PHKB (phosphorylase kinase regulatory subunit beta)
- PLCE1 (phospholipase C epsilon 1)
- PLEKHA6 (pleckstrin homology domain containing A6)
- POLR1C (RNA polymerase I and III subunit C)
- PRDM9 (PR/SET domain 9)
- PRELP (proline and arginine rich end leucine rich repeat protein)
- PRNP (prion protein (Kanno blood group))
- PTPN21 (protein tyrosine phosphatase non-receptor type 21)
- PTPRC (protein tyrosine phosphatase receptor type C)
- RAB3GAP1 (RAB3 GTPase activating protein catalytic subunit 1)
- RAP1GAP (RAP1 GTPase activating protein)
- RTN3 (reticulon 3)
- SLC27A3 (solute carrier family 27 member 3)
- STK10 (serine/threonine kinase 10)
- SYK (spleen associated tyrosine kinase)
- SYTL2 (synaptotagmin like 2)
- TAF1D (TATA-box binding protein associated factor, RNA polymerase I subunit D)
- TGM2 (transglutaminase 2)
- TM4SF1 (transmembrane 4 L six family member 1)
- TMEM97 (transmembrane protein 97)
- TNK2 (tyrosine kinase non receptor 2)
- TOR1AIP1 (torsin 1A interacting protein 1)
- TPI1 (triosephosphate isomerase 1)
- TRIM13 (tripartite motif containing 13)
- TRPM3 (transient receptor potential cation channel subfamily M member 3)
- UBE2C (ubiquitin conjugating enzyme E2 C)
- VCL (vinculin)
- WASHC3 (WASH complex subunit 3)
- WFDC8 (WAP four-disulfide core domain 8)
- ZKSCAN5 (zinc finger with KRAB and SCAN domains 5)
- ZNF10 (zinc finger protein 10)
- ZNF768 (zinc finger protein 768)
- ZSCAN18 (zinc finger and SCAN domain containing 18)
- ZWILCH (zwilch kinetochore protein)

Down-regulated or lower (95):
UBE3C ATP6V1D GNAQ APRT ERG28 KCNJ16 EGFR DEGS1 APC2 CREB1 DAXX DNTTIP2 DDR1 ABCC8 GSDME HLA-DMA ANKRD12 CCDC144A SNHG20 CFLAR DHRS7B CCS BLOC1S1 GHITM AKR7A3
COL11A1 CASKIN2 MIF ASGR1 PSG6 TWF2 C2CD2 CDC25B ABCC6 STX1A ACTR5 CENPC FZD7 ACTL7A MAPKBP1 OXCT1 ASMT BMP8B FAM149A ZNF862 SATB1 SLC11A2 BABAM2 HNRNPH2 PHKG2
MTERF3 ATP2B1 LYRM1 AKAP13 AAK1 BLNK ARF4 CHIC2 COMT MUC1 ATXN7L1 HRK HTT CUL9 CCNK KLF9 RSRP1 CAPN1 IFRD2 COPB2 CHL1 CD84 ACAA1 HGF BMP7
APOBR EML3 PRR5 SCP2 FCAR CACNB1 NGRN CDV3 BAHD1 EIF4B AICDA ADGRF5 FEM1B PCM1 ALG6 STAT5B PDE4DIP ASB1 NNT BBS4
